# rolipram-6449

Organism: Homo sapiens
Source: Harmonizome dataset CMAP Signatures of Differentially Expressed Genes for Small Molecules
Set type: small molecule perturbation
Association: gene-small molecule associations by differential expression of gene following small molecule perturbation
Measurement: gene expression by microarray

Increased expression (98):
- ACVR1B (activin A receptor type 1B)
- ADAM5 (ADAM metallopeptidase domain 5 (pseudogene))
- ADAMTS5 (ADAM metallopeptidase with thrombospondin type 1 motif 5)
- ADORA1 (adenosine A1 receptor)
- AGBL2 (AGBL carboxypeptidase 2)
- AKT2 (AKT serine/threonine kinase 2)
- ANXA2P3 (annexin A2 pseudogene 3)
- APBB2 (amyloid beta precursor protein binding family B member 2)
- ATP1A2 (ATPase Na+/K+ transporting subunit alpha 2)
- BCL2L10 (BCL2 like 10)
- BET1L (Bet1 golgi vesicular membrane trafficking protein like)
- BGN (biglycan)
- BORCS6 (BLOC-1 related complex subunit 6)
- CASP10 (caspase 10)
- CATSPERZ (catsper channel auxiliary subunit zeta)
- CCDC134 (coiled-coil domain containing 134)
- CCPG1 (cell cycle progression 1)
- CD47 (CD47 molecule)
- CDC42EP3 (CDC42 effector protein 3)
- CDY1 (chromodomain Y-linked 1)
- CELA2A (chymotrypsin like elastase 2A)
- CEP164 (centrosomal protein 164)
- CHRNB2 (cholinergic receptor nicotinic beta 2 subunit)
- CHRND (cholinergic receptor nicotinic delta subunit)
- CHST2 (carbohydrate sulfotransferase 2)
- COL9A3 (collagen type IX alpha 3 chain)
- CRHR2 (corticotropin releasing hormone receptor 2)
- CTH (cystathionine gamma-lyase)
- CTIF (cap binding complex dependent translation initiation factor)
- CXCR6 (C-X-C motif chemokine receptor 6)
- DMXL2 (Dmx like 2)
- DNMT3A (DNA methyltransferase 3 alpha)
- EMP1 (epithelial membrane protein 1)
- ENPP2 (ectonucleotide pyrophosphatase/phosphodiesterase 2)
- EPM2A (EPM2A glucan phosphatase, laforin)
- EPYC (epiphycan)
- ERN1 (endoplasmic reticulum to nucleus signaling 1)
- FABP3 (fatty acid binding protein 3)
- FKBP10 (FKBP prolyl isomerase 10)
- FUT3 (fucosyltransferase 3 (Lewis blood group))
- GLT8D2 (glycosyltransferase 8 domain containing 2)
- GRIP2 (glutamate receptor interacting protein 2)
- GSTA1 (glutathione S-transferase alpha 1)
- GUCY1B1 (guanylate cyclase 1 soluble subunit beta 1)
- H3C6 (H3 clustered histone 6)
- HAP1 (huntingtin associated protein 1)
- HGD (homogentisate 1,2-dioxygenase)
- HLA-DOA (major histocompatibility complex, class II, DO alpha)
- HPGD (15-hydroxyprostaglandin dehydrogenase)
- IL1RN (interleukin 1 receptor antagonist)
- ITIH4 (inter-alpha-trypsin inhibitor heavy chain 4)
- KCNAB1 (potassium voltage-gated channel subfamily A regulatory beta subunit 1)
- KRT15 (keratin 15)
- LDB3 (LIM domain binding 3)
- LIMK1 (LIM domain kinase 1)
- MAN1A1 (mannosidase alpha class 1A member 1)
- MEAK7 (MTOR associated protein MEAK7)
- MST1 (macrophage stimulating 1)
- MYO1B (myosin IB)
- NCOR2 (nuclear receptor corepressor 2)
- NEUROD4 (neuronal differentiation 4)
- NF1 (neurofibromin 1)
- NR3C1 (nuclear receptor subfamily 3 group C member 1)
- PCDHA6 (protocadherin alpha 6)
- PCSK6 (proprotein convertase subtilisin/kexin type 6)
- PKD1 (polycystin 1, transient receptor potential channel interacting)
- PLCL2 (phospholipase C like 2)
- PML (PML nuclear body scaffold)
- POPDC3 (popeye domain cAMP effector 3)
- POU2F2 (POU class 2 homeobox 2)
- PPFIA3 (PPFI scaffold protein A3)
- PPP1R37 (protein phosphatase 1 regulatory subunit 37)
- PRDM10 (PR/SET domain 10)
- PRIM2 (DNA primase subunit 2)
- PSMB1 (proteasome 20S subunit beta 1)
- QKI (QKI, KH domain containing RNA binding)
- RAD54B (RAD54 homolog B)
- RALGDS (ral guanine nucleotide dissociation stimulator)
- REC8 (REC8 meiotic cohesin complex component)
- RGS6 (regulator of G protein signaling 6)
- RHBG (Rh family B glycoprotein)
- SLC16A3 (solute carrier family 16 member 3)
- SLC24A3 (solute carrier family 24 member 3)
- SLC30A3 (solute carrier family 30 member 3)
- SLC6A20 (solute carrier family 6 member 20)
- SLCO4C1 (solute carrier organic anion transporter family member 4C1)
- SMAD6 (SMAD family member 6)
- SPTBN1 (spectrin beta, non-erythrocytic 1)
- TMEM259 (transmembrane protein 259)
- TNFSF11 (TNF superfamily member 11)
- TSHR (thyroid stimulating hormone receptor)
- UPF3A (UPF3A regulator of nonsense mediated mRNA decay)
- VPS13D (vacuolar protein sorting 13 homolog D)
- VPS16 (VPS16 core subunit of CORVET and HOPS complexes)
- YIF1B (Yip1 interacting factor homolog B, membrane trafficking protein)
- YOD1 (YOD1 deubiquitinase)
- ZNF532 (zinc finger protein 532)
- ZNF606 (zinc finger protein 606)

Decreased expression (100):
- IL12RB1 (interleukin 12 receptor subunit beta 1)
- C1orf21 (chromosome 1 open reading frame 21)
- SCML2 (Scm polycomb group protein like 2)
- OR7E156P (olfactory receptor family 7 subfamily E member 156 pseudogene)
- APOD (apolipoprotein D)
- LYPD1 (LY6/PLAUR domain containing 1)
- PRSS50 (serine protease 50)
- ZNF767P (zinc finger family member 767, pseudogene)
- GNL3LP1 (G protein nucleolar 3 like pseudogene 1)
- MMP9 (matrix metallopeptidase 9)
- SNORA21 (small nucleolar RNA, H/ACA box 21)
- CAMKMT (calmodulin-lysine N-methyltransferase)
- C5AR2 (complement C5a receptor 2)
- STAG3L4 (STAG3 cohesin complex component like 4 (pseudogene))
- ARHGEF26 (Rho guanine nucleotide exchange factor 26)
- LLPH (LLP homolog, long-term synaptic facilitation factor)
- H1-4 (H1.4 linker histone, cluster member)
- HSD17B1 (hydroxysteroid 17-beta dehydrogenase 1)
- NDE1 (nudE neurodevelopment protein 1)
- TCHH (trichohyalin)
- CLCA1 (chloride channel accessory 1)
- TESC (tescalcin)
- TRAF2 (TNF receptor associated factor 2)
- PRRG4 (proline rich and Gla domain 4)
- GPC3 (glypican 3)
- ARMCX2 (armadillo repeat containing X-linked 2)
- NXPH4 (neurexophilin 4)
- RNF19A (ring finger protein 19A, RBR E3 ubiquitin protein ligase)
- TNKS2 (tankyrase 2)
- LINC00597 (long independently transcribed non-coding RNA 597)
- UBTD1 (ubiquitin domain containing 1)
- LY6D (lymphocyte antigen 6 family member D)
- PLCB3 (phospholipase C beta 3)
- KCTD7 (potassium channel tetramerization domain containing 7)
- DMTN (dematin actin binding protein)
- CLIC2 (CLIC family member 2)
- SFRP5 (secreted frizzled related protein 5)
- ZNF204P (zinc finger protein 204, pseudogene)
- INO80D (INO80 complex subunit D)
- S100A2 (S100 calcium binding protein A2)
- PDK1 (pyruvate dehydrogenase kinase 1)
- ANKZF1 (ankyrin repeat and zinc finger peptidyl tRNA hydrolase 1)
- SIGLEC15 (sialic acid binding Ig like lectin 15)
- GPHN (gephyrin)
- WLS (Wnt ligand secretion mediator)
- IQSEC2 (IQ motif and Sec7 domain ArfGEF 2)
- KDM5C (lysine demethylase 5C)
- AMH (anti-Mullerian hormone)
- CLDN17 (claudin 17)
- TAOK1 (TAO kinase 1)
- TMEM209 (transmembrane protein 209)
- LRP5L (LDL receptor related protein 5 like (pseudogene))
- MCC (MCC regulator of Wnt signaling pathway)
- H2AC13 (H2A clustered histone 13)
- RASSF8 (Ras association domain family member 8)
- VPS50 (VPS50 subunit of EARP/GARPII complex)
- NRSN2 (neurensin 2)
- DNAJC28 (DnaJ heat shock protein family (Hsp40) member C28)
- ZNF862 (zinc finger protein 862)
- TPST1 (tyrosylprotein sulfotransferase 1)
- ACAD10 (acyl-CoA dehydrogenase family member 10)
- TUBA3C (tubulin alpha 3c)
- RAB23 (RAB23, member RAS oncogene family)
- ZKSCAN3 (zinc finger with KRAB and SCAN domains 3)
- MAP3K1 (mitogen-activated protein kinase kinase kinase 1)
- PEX26 (peroxisomal biogenesis factor 26)
- TBC1D2 (TBC1 domain family member 2)
- NPTX1 (neuronal pentraxin 1)
- MRPL44 (mitochondrial ribosomal protein L44)
- CYP26A1 (cytochrome P450 family 26 subfamily A member 1)
- IRF1 (interferon regulatory factor 1)
- GMEB1 (glucocorticoid modulatory element binding protein 1)
- IFT70A (intraflagellar transport 70A)
- CHAC1 (ChaC glutathione specific gamma-glutamylcyclotransferase 1)
- SULT2B1 (sulfotransferase family 2B member 1)
- VCPIP1 (valosin containing protein interacting protein 1)
- RPL23AP32 (ribosomal protein L23a pseudogene 32)
- TOM1 (target of myb1 membrane trafficking protein)
- NDUFAF7 (NADH:ubiquinone oxidoreductase complex assembly factor 7)
- SMPDL3B (sphingomyelin phosphodiesterase acid like 3B)
- RASA2 (RAS p21 protein activator 2)
- DSPP (dentin sialophosphoprotein)
- KLF7 (KLF transcription factor 7)
- CXADR (CXADR cell adhesion molecule)
- H4C4 (H4 clustered histone 4)
- GNA13 (G protein subunit alpha 13)
- MBNL3 (muscleblind like splicing regulator 3)
- GALK1 (galactokinase 1)
- SEMA4A (semaphorin 4A)
- DNAJA4 (DnaJ heat shock protein family (Hsp40) member A4)
- CEP85 (centrosomal protein 85)
- STK16 (serine/threonine kinase 16)
- PLD3 (phospholipase D family member 3)
- ZNF350 (zinc finger protein 350)
- CHST11 (carbohydrate sulfotransferase 11)
- TRABD (TraB domain containing)
- AFF4 (ALF transcription elongation factor 4)
- WDR4 (WDR4 tRNA N7-guanosine methyltransferase non-catalytic subunit)
- ITGA3 (integrin subunit alpha 3)
- UNC93B1 (unc-93B1 regulator of TLR signaling)
